A549 CYCLOCYTIDINE HCL 1ΜM 24H
Homo sapiens, Enrichr library Sciplex Drug Perturbation Signatures 2025

Set type: genes differentially expressed after treatment with a drug or compound
Resource: https://jaspar.elixir.no/

Up-regulated or higher (499):
ABHD3, ABLIM1, ABR, ABTB3, ACACA, ACBD3, ACER2, ACLY, ACTN1, ACTR2, ADAM10, ADAR, ADAT1, ADD3, AHNAK2, AK1, AKAP13, AKR1B1, ALCAM, ALDH3A1, ALDH7A1, ANKIB1, ANKRD11, ANKRD17, ANO10,
ANXA1, ANXA4, AP1S3, AP2B1, AP2M1, APAF1, APLP2, APRT, ARHGAP10, ARHGAP11B, ARHGAP18, ARL6IP5, ASCC3, ASPM, ASTN2, ATAD1, ATG10, ATM, ATOSA, ATP6AP2, ATXN10, ATXN3, ATXN7L1, B4GALT5, BABAM2,
BARD1, BASP1, BAX, BAZ1B, BAZ2B, BCAS1, BCL2L1, BLTP1, BLVRB, BPTF, BRCA1, BRCA2, BRI3BP, BRIP1, BRWD3, BTG1, C5, CA12, CALM2, CALR, CAMK1D, CAPN2, CASP8, CBX5, CCDC88A,
CCND3, CD59, CDC25C, CDCA2, CDK1, CDKL5, CDPF1, CDR2, CDT1, CDYL, CEACAM1, CEACAM6, CEMIP2, CENPF, CENPI, CENPP, CEP128, CEP55, CHD6, CHD9, CLDN2, CLEC16A, CLTC, CLU, COL4A5,
COL5A2, COMMD1, CPEB4, CPNE8, CRIM1, CSE1L, CSTF3, CSTPP1, CTSB, CTSS, CTTNBP2NL, CUEDC1, CYB5B, CYBA, CYBC1, CYP24A1, CYP4F3, DAPK2, DDB2, DHCR24, DIAPH3, DIDO1, DNAJC22, DOCK4, DOP1A,
DSCAM, DST, DTL, DUSP16, EBF1, ECT2, EEPD1, EIF2AK4, EIF2B3, EIF4G3, EMC10, EMP2, ENAH, EPB41L1, EPB41L2, EPS8, EPS8L2, ERC2, ESCO2, ESF1, ESYT2, ETV6, F5, FADS2, FAM13B,
FAM193A, FAM222B, FANCI, FANCL, FBXL5, FDXR, FGF13, FLNB, FNBP1, FNBP4, FOSL1, FOXM1, FRK, FRMD5, FTO, FXYD2, GAA, GALM, GALNT10, GCC2, GCNT3, GDE1, GDF15, GEN1, GFPT1,
GMCL1, GMDS, GNAI1, GNAQ, GNPDA1, GNS, GOLGA4, GPC1, GPX2, GRB2, GRIN2C, GSTP1, GTSE1, HAVCR1, HDHD3, HECTD1, HELLS, HERC4, HKDC1, HMGCS1, HSDL2, HSP90B1, HSPA4L, HUWE1, ID3,
IGSF11, IKBIP, IL6ST, IQGAP1, IRAK1, ITGA2, ITSN2, JAK1, KANSL1, KDM2B, KDM4A, KDM4B, KIAA0319L, KIDINS220, KIF18A, KIF18B, KIF20B, KIF23, KIF2A, KIF4A, KIZ, KMT2A, KRT18, KRT8, KYNU,
LACTB2, LAMC1, LCMT1, LDAH, LDHB, LGALS3, LGALS3BP, LMAN2, LMNA, LONP2, LRIG1, LRP10, LUZP1, MACF1, MAGT1, MAP1B, MAP2K1, MAP4K5, MAP7, MAPK6, MATN2, MAVS, MCM8, MDM2, MELTF,
MFGE8, MGME1, MICU1, MIER1, MINDY3, MINK1, MIS18BP1, MITF, MKI67, MLH3, MLLT3, MORC4, MPG, MSI2, MTCL2, MTHFD1, MUC13, MUSK, MYH10, MYL6, MYOF, MZT2B, NCAPD2, NCAPG2, NCOA7,
NEB, NEDD9, NFAT5, NFATC3, NFE2L2, NSD1, NSD2, NT5C2, NUCKS1, NUMA1, NUP160, NUP210, NUSAP1, NVL, OCIAD2, OPN3, ORAI2, OSBPL9, PA2G4, PABPC1, PACS1, PACSIN2, PALLD, PANK2, PAPPA,
PARD3, PARN, PCCA, PCED1B, PCM1, PDE1C, PDXK, PGM2L1, PHACTR4, PHLDA3, PHTF2, PIP5K1A, PLD3, PLEKHH2, PLEKHM2, POLH, POLK, POLR2A, PPARA, PPHLN1, PPIB, PPM1B, PPM1D, PPM1H, PPME1,
PPP1R12A, PPP3CA, PPP6R2, PRAG1, PRKAG2, PRNP, PROCR, PRR11, PRSS23, PSMD11, PTBP3, PTEN, PTGES2, PTPRA, PTPRJ, PTPRM, RAB10, RAD51B, RAD51C, RBBP6, RBPMS, RDX, RERE, RETSAT, REV3L,
RFWD3, RFX3, RFX7, RGS17, RIN2, RNF103-CHMP3, RNF115, RNF4, RNPEP, ROCK2, RPL11, RPL13A, RPL19, RPL21, RPL27A, RPL8, RPLP0, RPLP1, RPS14, RPS19, RPS2, RPS27A, RPS27L, RPS4X, RPS5,
RPS6, RPS8, RRM2B, S100A10, S100A4, S100A6, SANBR, SBNO1, SCAPER, SDC1, SEMA3C, SEPTIN6, SEPTIN9, SERPINE1, SESN1, SESN2, SFTPA2, SH3D19, SH3KBP1, SIPA1L3, SLC12A6, SLC38A1, SLC41A2, SLF2, SLFN5,
SLTM, SMAD3, SMAD5, SMG6, SPAG1, SPATS2, SPATS2L, SPECC1, SPOPL, SPTBN1, SRGAP2, SRP14, SSH2, ST3GAL2, STAT3, STIL, STK38, STRN3, STXBP1, SUCLA2, SUCO, SYNE2, SYT1, SYTL2, SZRD1,
TAF3, TANC1, TBC1D2B, TCP11L1, TECPR1, TFDP2, TGFB1, TGFBI, TICRR, TKT, TLE1, TM4SF1, TM4SF20, TM7SF3, TMCC1, TMEM156, TMEM97, TMOD3, TNFAIP8, TNFRSF10A, TNFRSF10B, TNFSF15, TNPO3, TOP2A, TOP6BL,
TP63, TPX2, TRAM1, TRAPPC13, TRIM9, TRIML2, TTYH3, TUBB, TUBB6, UACA, UBAP1, UBB, UBE2H, UBE2S, UGGT2, UNK, UQCC1, USP15, USP22, USP37, USP9X, VCAN, VEZF1, VEZT, WDHD1,
WDR62, WIPF2, WSB1, WWC1, WWC3, WWOX, XIAP, XPC, XRCC2, XRCC5, ZBTB20, ZBTB35, ZBTB38, ZDHHC5, ZFYVE16, ZGRF1, ZMYND8, ZNF532, ZNF609, ZNF714, ZNFX1, ZRANB3, ZSWIM5, ZYG11B

Down-regulated or lower (500):
ABCC1, ABCC2, ABCC3, ABCC4, ABHD17C, ABL1, ABL2, ACSL3, ACTG1, ADGRA3, AGPS, AHCYL2, AHI1, AKAP12, AKR1B10, AKT3, ALDH1A1, ANP32A, ANTXR1, ANXA2, AOPEP, APBB2, ARFGAP3, ARFGEF1, ARHGAP26,
ARHGEF2, ARHGEF28, ARID2, ARL15, ASAP1, ATG5, ATG7, ATP1B1, ATP1B3, ATP6V0E1, ATRN, ATRX, ATXN1, AVEN, BAZ2A, BBX, BCAS3, BICRAL, BIRC6, BMERB1, BMPR1A, BRAF, BZW2, CAAP1, CACNA1D,
CACNA2D1, CAMK2D, CAMKMT, CAPZB, CCDC186, CCDC91, CD44, CDC27, CDC42BPA, CDC42SE2, CDKAL1, CEP112, CHD1, CHD7, CHKA, CKS2, CLASP1, CLIP2, CLNS1A, CMIP, CNKSR3, CNOT4, CNTN1, CNTNAP3B, COBL,
COMMD10, COPA, CPLX2, CREB1, CRTC3, CSNK2A2, CTBP2, CTNNB1, CUL1, CUL3, CUX1, DAPK1, DCAF6, DDX56, DENND1A, DENND4A, DENND5B, DHTKD1, DIS3L2, DLGAP4, DNAH14, DNAJC10, DNAJC5, DNM1, DNM2,
DNMT3A, DOCK5, DPM1, DPY19L1, DROSHA, DSCAML1, DSTYK, DTNB, DYRK1A, ECPAS, EFCAB14, EFNA5, EGFR, EGLN1, EHBP1, EIF3K, EIF4G2, ELF2, ELL2, ELP4, EPG5, EPN2, EPRS1, ERC1, ESRRG,
ETF1, EXD3, EXOC6B, EXT1, EZR, FAM107B, FAM168A, FAM168B, FANCC, FBL, FBXL17, FBXL20, FBXO11, FBXO17, FBXO28, FGB, FHIT, FILIP1, FLNA, FMNL2, FN1, FNDC3A, FNDC3B, FOXK1, FOXN2,
FRMD3, FTL, GAPDH, GCLC, GCLM, GCNT2, GLI2, GLIS3, GOLM1, GPC6, GPCPD1, GPHN, GPR39, GPRC5A, GPS2, GRAMD1A, GRAMD1B, GRB14, GSPT1, HARS1, HDAC8, HDGF, HEATR1, HECTD4, HIF1A,
HLTF, HM13, HNRNPA2B1, HNRNPF, HNRNPLL, HNRNPU, HNRNPUL1, HSP90AB1, IER5L, IFT88, IGF1R, IL15, IMMT, IRS2, ITFG2, ITGB5, JUP, KAT6B, KCMF1, KCNK1, KDM5B, KIAA0232, KIAA1958, KIF13A, KIF13B,
KLF3, KRT7, KRT81, KTN1, LAMP2, LDLR, LIMCH1, LINGO2, LITAF, LNX1, LOC112694756, LPGAT1, LPP, LRP6, LRRC23, LUC7L, MACO1, MACROD2, MAGI3, MAML3, MAP3K20, MAP3K5, MAPK1, MAPKAP1, MCPH1,
MCTP1, MED13, MED13L, MEF2A, METTL15, MFF, MGST1, MIA2, MKLN1, MPHOSPH10, MSRB3, MTCH2, MTIF2, MTUS1, MTX2, MUC5B, MYADM, MYCBP2, MYO10, MYO1E, MYO9A, MZF1, N4BP2L2, NAA15, NAMPT,
NAT8, NBEAL1, NCOA3, NCOA6, NECTIN2, NEO1, NF1, NLN, NONO, NOP58, NOSTRIN, NPAS2, NPLOC4, NQO1, NR6A1, NRCAM, NRF1, NRIP1, NRP1, NUBPL, OGA, OPHN1, OSBPL10, P3H4, P4HB,
PAPOLA, PAQR5, PAWR, PCDH9, PCDHB16, PCYOX1, PDE10A, PDE4D, PDE7B, PDE8A, PDLIM5, PFN1, PHGDH, PHTF1, PIAS1, PIGF, PIGL, PIKFYVE, PLA2G4A, PLAUR, PLCB4, PLS3, PM20D1, POLR3B, POU2F1,
PPP4R3B, PPP6R3, PPRC1, PRKAG1, PRKCE, PRKCI, PRKCSH, PRKD3, PRKDC, PRPF8, PSD3, PSMD5, PTGR1, PTK2, PTPN12, PTPRS, PUM1, PUM2, RAB11FIP1, RAB1A, RABEP1, RALGAPA1, RAP1B, RAPH1, RARB,
RASAL2, RBFOX3, RBM14-RBM4, RBM26, RBM3, RBM33, RBM39, RBM6, RCOR3, REST, RFX2, RHOBTB1, RHPN2, RICTOR, RNASE1, RNF145, RNF169, RNF213, RNF216, RNF38, ROBO1, RORA, RPL23A, RPL30, RPL35,
RPL7L1, RPS20, RPS6KC1, RPTOR, RRBP1, RTN4RL2, SBF2, SCAI, SCD, SCGB2B2, SCN9A, SEC11A, SESTD1, SETBP1, SETDB1, SEZ6L2, SHANK2, SIN3A, SLA2, SLC1A5, SLC22A3, SLC23A1, SLC25A12, SLC25A13, SLC25A2,
SLC25A21, SLC26A2, SLC35F3, SLC38A2, SLC39A11, SLC7A5, SLK, SMC6, SMIM44, SMYD3, SND1, SNRNP200, SPIDR, SPNS1, SPPL2A, SQSTM1, SREBF1, SRFBP1, SRRM2, SRSF4, ST6GAL2, ST8SIA4, STK24, STX18, STX8,
SUMF1, SUPT3H, TACC2, TALDO1, TANC2, TASP1, TBC1D5, TBC1D8, TBL1X, TCERG1, TCF12, TCP1, TEAD1, TET3, TEX2, TFPI, TGFBR2, THADA, THOC2, THSD4, THSD7A, TIMM50, TMBIM6, TMED10, TMED9,
TMEM230, TMPRSS4, TMSB10, TMTC2, TNS3, TOGARAM1, TOMM40, TOMM70, TOR1AIP2, TP53BP1, TPD52, TPI1, TPM4, TRAK2, TRAPPC9, TRIM28, TRIO, TSC22D1, TTC17, TTC19, TTC28, TUBD1, TXNRD1, UBE2D2, UBE2K,
UBE2O, UBE3C, UBR1, UBR3, UGDH, UGGT1, URB1, URI1, USP14, USP25, USP32, USP34, USP36, USP7, USP8, VASP, VCL, VCP, VPS13C, VPS54, VWA8, WASHC4, WDPCP, WNK1, WWP2,
WWTR1, XBP1, XPOT, XPR1, YEATS2, YWHAE, YWHAQ, ZCCHC7, ZFAND3, ZFHX3, ZFP36L2, ZKSCAN1, ZMYM2, ZNF146, ZNF148, ZNF280D, ZNF33A, ZNF496, ZNF518A, ZNF638, ZNF652, ZNRF3, ZSCAN5A, ZSWIM6, ZSWIM7
